Mianserin-116 mg/kg in Corn Oil-Rat-Heart-1d
Rattus norvegicus, Enrichr library DrugMatrix

Set type: genes differentially expressed in rat or human cells and tissues after a compound
Resource: https://ntp.niehs.nih.gov/drugmatrix/

Up-regulated or higher (303):
Ldhal1, Sae1, Ndrg4, Tppp3, Hmgn3, Prdx1, Trim35, Tmed2, Myh11, Atp5mf, Mpp1, Hspa8, C1qa, Gask1b, Eif4a1, Ifngr1, Nnt, Sgcb, Inha, Naxe, Myh9, Ldb3, Emc10, Spop, Dgat2,
Pkp2, Actn2, Mrpl18, Postn, Tmem134, Casq1, Adprhl1, Dus1l, Sik1, Mmp14, Psmd11, RGD1561181, Tmem14c, Tbce, Pdk1, Pde4dip, Coq7, Echs1, Mrps15, Glod5, Schip1, Clic4, Rpl10, Idh3a, Tob2,
Bzw2, Atp5pb, Hspb8, Chkb, Vegfb, Tmed9, Fam120a, Mfn1, Ehd4, Dcn, Tpt1, Rpl32, Ppp1r14c, Sod1, Acads, Atp5mc3, C1h11orf58, Dsp, Vcf1, Arl6ip5, Htra1, Xirp1, Ndufs7, Atp5mc2, Abi3bp,
Selenbp1, Rtn2, Slc4a3, Sparcl1, Eci3, Cs, Slain2, Mtus1, Glrx3, Camk1, Mlip, Npm1, Cox5a, Phospho1, Ran, Glul, Armcx3, Gpihbp1, Coq3, Lmcd1, Srsf5, Enc1, Raly, Pts, Uso1,
Arhgap21, Rxrg, Acox1, Tmem65, Adamts1, Ttn, Psmb7, Crat, Laptm4b, Fyco1, Rpl39, Ppp1cb, Tgm2, Rps17, Tgoln2, Sesn1, Popdc2, Zfp36, C19h1orf198, Slc25a3, Fam76a, Ybx1, Tsc22d3, Akt1, Psme1,
Tln1, P4ha2, Txnip, Slc16a1, Resf1, Pdlim3, Jun, Serping1, Rpl29, Atf3, Tuba1b, Fitm1, Slc48a1, Pdp1, Vdac2, Rps15, Bag3, Eif3h, Sult1a1, H1f0, Mgp, Fat1, Cuta, Mylk3, Prkar1a,
Nisch, Tfam, Rpl6, Cope, Rgs2, Ppp1cc, Selenow, Fbxw5, Uqcrh, Mpst, Dennd5a, Pgm2, Gpat4, Ndufs2, Nek7, Ctsd, Sgta, Depp1, Klf4, Rcan2, Trim63, Fmc1, Pcca, Kars1, Sptbn1,
Cpt1b, Vps25, Dstn, Cfl1, Cpt2, Abra, Cox7b, Nlgn2, Lamp1, Ucp2, Calm2, Lamb2, Dennd2b, Csrp3, Herpud1, Cog2, Fth1, Slc4a1ap, Ntmt1, Col6a1, Rps20, Klc4, Hspb7, Fhl2, Lrpprc,
Pfkm, Smyd2, Samm50, Dcxr, Flna, Rexo4, Pdk4, Eif4e, Anapc2, Rps19, Tle5, Sln, Atp5po, Fbh1, Ccn2, Hsd17b12, Eif5b-ps1, Anxa1, Spag9, Mdh1, Trak1, Scn1b, Ccdc80, Nploc4, Ppfibp1,
Atp1b1, Apoo, Fhl1, Babam2, Psmc2, Pgk1, Mtmr6, Msrb1, Klf9, Jam2, Zfp330, Chchd3, Ldha, Casq2, Vdac3, Sh3bgr, Plec, Wdr13, Pkdcc, Tnnt2, Tmem41a, Col5a1, Papola, Cox6a2, Dhrs7c,
Rps3a, Rps6, Cdip1, Nudt4, Fh, Mcrip2, Ctbp1, Got2, Cisd3, Per1, Alas1, Nedd4, Me3, Ola1, Itgb1bp1, Prdx2, Ramp2, Hadh, Nedd8, Fabp4, Timm13, Atp5f1c, Rack1, Tmed7, Tmem82,
P4hb, Btg2, Prepl, Dkk3, Usp2, Scn7a, Tnni3, Sult1e1, Adamtsl4, Itm2c, Gnai3, Phpt1, Obscn, Acadm, Ndufb10, Vim, Fam107a, Lmod2, Tcp1, RT1-DMb, Rbis, Urod, Ap2m1, Macrod1, Cops4,
Bri3, Plat, Fos

Down-regulated or lower (297):
Golga4, Rab11b, Fez2, Sdhb, Vegfa, Itga7, Mpnd, Smpd1, Suclg1, Atp5f1d, Cavin1, Copb2, Inhbe, Acta1, Sert1, Fam162a, Snw1, Pacc1, Mrpl16, Sox18, Pln, Smad5, Zeb1, Hrc, Faap24,
Ptpn11, Gnb1, Timm23, Acss2, Baat, Cryab, Coq10a, C20h6orf136, Dab2ip, C13h1orf115, Aldh3a2, Dusp2, Isg20l1, Nme2, Gja1, Id3, Apln, Ybx3, Trappc2, Rock2, Cidea, Irf9, Kcnt1, Tmem204, Ywhah,
Brd2, Pklr, Timm17a, Tmem80, Vps51, Ndufb11, Tubb4b, Nexn, Hspb6, RT1-Da, Tfrc, Cox14, Ddc, Ehd2, Arf5, Psmd2, Amhr2, Hmga2, Obscn, Mpc1, Cox8b, Acadvl, Cdc42, Trim72, Ankrd10,
Mrps23, Dock9, Tnni3k, Rab5if, Sar1b, Tmem38a, C18h18orf32, Rmnd5a, Kmt2b, Ciao2b, Lage3, Tacr1, Gtf2h5, LOC100910973, Mrps35, Coa5, Afg3l2, Cyb5a, Tpm4, Sod2, Atp5mc1, Rraga, Ctsh, Gpx3, Clta,
Ppp1r3c, Etfb, Dlc1, Podxl, Zfand6, Psmb4, Cops9, Nap1l4, Tmem147, Ckm, Hmgb1, Ttc1, Cd74, Btbd1, Cav1, Cox7a2l, Rnf114, Mmp2, Habp4, Capn15, Mrpl43, Mims1, Mfn2, Pabir1, Tns1,
Dusp7, Fblim1, Pgap6, Efr3a, Arl2bp, Hk1, Ltap1, Acot13, Kcna2, Ubl3, Hspe1, Mrpl41, Emc6, Pecr, Arf4, Pxmp2, Ccni, Mrps7, Asic3, Rere, Snrnp27, Penk, Selenof, Mgat3, Mrps24,
Txn1, Fundc1, Hmgn1, Nfe2l2, Immt, Banf1, Wdr1, Sdcbp, Wbp2, Nipsnap1, Alas2, Amfr, Ca14, Dst, Sub1, Tsc22d4, Aldh6a1, Grpel1, Ddi2, LOC690109, Tspan3, Hsbp1, Ldhb, Decr1, Agrn,
Ndufa3, Col2a1, Uqcrc2, Prph, Kgd4, Mrps31, Btf3, Sorbs1, Esd, Pole4, Rhot1, Lamp2, Dync1i2, Hnrnpk, Slc25a4, Nrep, Sypl1, Papss1, Tmpo, Arl8b, Bcas2, Ibsp, Acaa2, Atp5f1a, Sparc,
Dynll1, Tpcn1, Cyp51, Plk2, Mfge8, Aifm1, Clcn1, Pth2r, Hprt1, Mrpl15, Cd48, Ddx1, Jtb, Ndufaf8, Ilk, Itgb1bp2, Rtl8a, Sf3b2, Psma4, Tbca, Ift43, Pdss2, Pcbp1, Ppp2ca, Nptxr,
St3gal5, Csde1, Mrps16, Hspa5, Gadd45a, Cstb, LOC685548, Napa, Scn4a, Scp2, Mdh2, Spink8, Fads3, Klc1, Hand1, Dcph1, Myadm, Mrpl17, Hrg, Cavin3, Ndufa5, Dnaja2, Mrps30, Psma2, Mybpc3,
Ndufaf3, Smim7, Lix1l, Hbs1l, Dlg1, Gbe1, Gpc1, Adora3, Serf2, Bola3, Ankrd13c, Perp, Churc1, Higd2a, Acsl1, G0s2, Rps11, Dapk1, Rpl23, Hypk, Zfp36l1, Khk, Tmem11, Ube2b, Hibadh,
Acadl, Ndufa10l1, Clk3, Akr1a1, C1qbp, Cfap20, Psma1, Ccng1, Txndc12, Igfbp5, Psma6, Pkig, Clu, Cxxc5, Akr1b1, S100a16, Mxd4, Cpd, Cdv3l1, Col4a5, Cdk19, Phyhip
